Nimodipine-1100 mg/kg in Corn Oil-Rat-Heart-3d
Rattus norvegicus, Enrichr library DrugMatrix

Set type: genes differentially expressed in rat or human cells and tissues after a compound
Resource: https://ntp.niehs.nih.gov/drugmatrix/

Up-regulated or higher (300):
Vamp5, Npc2, Tuba1b, Apoe, Itga7, Smad5, Rrad, Ak3, Trim72, Psmb3, Gpx3, Tns1, Anxa1, Plat, Fam107a, Fhl2, Fmc1, Ipo7, Capg, Rack1, Cspg4, Gabarap, Rock2, Gsta2, Npm1,
Thbs4, Tst, Psmd11, Rhoc, Brd2, Pbld1, Scn7a, Gadd45a, Ilk, Tpt1, Ccn3, Cfl1, Pdlim3, Ca3, C1qa, Adamts1, Septin4, Glul, Selenop, Hip1, Rpl10a, Col18a1, Prdx2, Penk, Lgals3bp,
Kdelr1, Herpud1, Ube2b, Prdx1, Ap1s2, Mavs, Txn1, Col5a1, Klf4, Itm2c, Ptp4a3, Pabir1, Ppp1ca, Aoc3, Ppm1f, Sparcl1, Tagln, Tpsb2, Cd36, Ndrg4, LOC120101643, S100a4, Stat3, Prodh1, Mfap5,
Dkk3, Arhgdib, Arap1, Rps6, Pmp22, Adam15, Psmb7, Tln1, Lsp1, Ctss, Nipsnap1, Mgst1, Atp5mc2, Tmem176a, Eif3h, Lamp1, Gatad2b, Bri3, Col4a1, Dynll1, P4ha2, Lgals3, Rps20, Gstm1, Abra,
Sert1, Hgs, Ccr5, Hipk2, Mmrn2, Spp1, Sertad1, Fgl2, RT1-Da, Rab11b, Postn, Csrp1, Id3, Pnpla2, Decr1, Dus1l, Apobec1, Plec, Ccl6, Kcnk3, Maf1, C1qb, Prph, Ccn2, Ibsp,
Creg1, Ybx1, Pfdn1, Gda, Klf9, Aif1, Ypel3, Sorbs1, Tgm2, Mgp, Tceal9, Rgs5, Eln, Cd63, Usp2, Ivns1abp, Akr1a1, Cox6a2, Prelid1, Gpc1, Higd2a, Nedd8, Mbd3, S100a1, Tagln2,
Rps17, Cnn1, S100a9, Wbp1l, Nnt, Lamtor1, Rpl10, Emc3, Rpl23, Tyrobp, RT1-DMb, Wbp2, Bgn, Lamtor2, Mfge8, C1qc, Tmem256, Slc7a6, Fibin, Fcgrt, Rps11, Pcolce, Col4a5, Bsg, Nlgn2,
Sult1a1, Cryab, Tmem50a, Esd, Eif4ebp1, Lmod2, Rps15, Serpina3n, Adra2b, Tpm2, Isg20l1, Oxr1, Pdk4, Cdk19, Anxa2, Mustn1, Cd14, Pdk1, Stmp1, Lyz2, Rai14, Fth1, Mybpc3, Id1, Bach1,
Ivd, Scn1b, Glmp, Tprg1l, Srsf5, Lyve1, Rexo2, Nptxr, Fabp4, Fxyd2, Hmox1, Tpm1, Rpl29, Clic5, Ndufv2, Atf3, Slc25a4, RGD1561181, Hspa8, Flna, Hspb8, Map3k12, Map2k5, Acta2, Psme1,
Alas1, Fam162a, Alox5ap, Slc4a3, Alox15, Timp2, Laptm4b, Mag, Csrp3, Tsc22d1, Dcn, Btbd2, Nop53, Rps19, Clic2, Vim, Clu, Anxa5, Pln, Hand1, Serping1, Grn, Kmt2b, Txnip, Cavin3,
Atp6v1c1, Khk, Lcp1, Rnaset2, Pts, Ctla2a, Rpl12, Ube2g2, Fkbp1a, Ifngr1, Per1, Tpm4, Gpnmb, Ppp2ca, Schip1, Sox17, Btg2, Ccdc80, Cebpd, Isca2, Chst10, Ramp2, Slpi, Timp4, Ctsd,
Fbln2, Parm1, Pnp, Rpl39, S100b, Adgre5, Zfp36l2, Arf5, Rps3a, Lrp1, Pklr, Myh9, Nedd4, Myh11, Atp5f1d, Col6a1, P4hb, Hspg2, Phlda3, Mmp2, Fcna, Hcfc1r1, Rpl32, Hspb7, Trim63

Down-regulated or lower (300):
Acaa2, Acadl, Acadm, Acads, Acadvl, Ackr3, Acot13, Acsl1, Acta1, Actn2, Actr10, Adora3, Adprhl1, Adsl, Afg3l2, Auh, Ahdc1, Akr1b1, Akt1, Alas2, Alkbh3, Ankrd10, Ankrd13c, Ankrd46, Anp32e,
Apln, Apoo, Arhgap21, Arid2, Arl2bp, Arl6ip5, Atp1b1, Atp5f1a, Atp5f1c, Atp5mc1, Atp5mc3, Atp5pb, Atp5po, Babam2, Bckdhb, Bmal1, Bpnt1, Btbd1, Bzw2, C1qbp, Calm2, Calm3, Casq2, Cavin1, Cavin2,
Ccdc141, Ccnd2, Ccng1, Ccni, Cd1d1, Cd74, Cdc50a, Cfap20, Chordc1, Chpt1, Ciao2b, Ciapin1, Cisd1, Ckm, Clpx, Coa5, Copb2, Coq3, Coq7, Cox10, Cox5a, Cox7b, Cox8b, Cpt1b, Crat,
Cs, Csde1, Cul3, Cxxc5, Cycs, Dab2ip, Dars1, Ddit4l, Dhrs11, Dhrs7c, Dlat, Dlc1, Dnaja2, Dnajc15, Doc2g, Dock9, Dsp, Dusp3, Dusp7, Dynlt3, Dyrk2, Eci3, Egln1, Egln3, Emc2,
Fbxw5, Fhl1, Fitm2, Fos, Fundc1, G0s2, G3bp2, Gbe1, Gfm1, Gja1, Glod5, Hacd1, Hadh, Hbs1l, Hdip1, Hhatl, Hibadh, Hk1, Hltf, Hmga2, Hnrnpk, Hopx, Hrc, Hrg, Hspa5,
Hspb3, Hspe1, Htra3, Idh3a, Idh3g, Igfbp5, Immt, Inhbe, Inpp5a, Irf2bpl, Itgb1bp2, Kgd4, Kiaa1191, Klhl41, Kmt5a, Lage3, Ldb3, Ldha, Ldhal1, LOC100125365, LOC120102456, LOC685548, LOC690109, Lrpprc, Ltbp4,
Macrod1, Man1c1, Marchf6, Mcee, Mdh1, Mdh2, Memo1, Mfn2, Mgat3, Micos10, Miga2, Mims1, Mlip, Mmp15, Mpc1, Mrfap1, Mrpl11, Mrpl15, Mrpl17, Mrpl27, Mrpl28, Mrpl41, Mrpl45, Mrps16, Mrps30,
Mrps35, Mrps5, Mrps7, Msl2, Mtmr2, Myadm, Myl3, Nap1l4, Ndufa3, Ndufa5, Ndufaf8, Ndufb10, Ndufb11, Ndufb5, Ndufb7, Ndufb8, Ndufs7, Nek7, Nexn, Ngdn, Nme2, Nrep, Ola1, Otud4, Pacc1,
Pacsin2, Pcbp1, Pcca, Pccb, Pecr, Pgam1, Pgk1, Pgp, Phb2, Plcg1, Plk2, Plpp7, Pmm2, Pmpca, Poglut3, Pole4, Popdc2, Ppif, Ppp1r3c, Psma6, Ptcd3, Ptgr2, Ptpn11, Pxdn, Rbm8a,
Rbpms2, Rcan2, Rere, Retreg1, Retsat, RGD1561117, RGD1564906, Rhobtb2, Rmnd5a, Rnf10, Rnpep, Rpl6, Rps8, Rtl8a, S100a16, Samm50, Sdhb, Sdhd, Selenow, Serbp1, Sh3bgr, Slain2, Slc25a3, Slc38a2, Sln,
Smpd1, Snn, Snrnp27, Snw1, Sod2, Sorbs2, Sparc, Spink8, St3gal6, Stard7, Stt3b, Sub1, Suclg1, Sypl1, Tacr1, Tcf4, Tcp1, Tfrc, Thada, Timm10, Timm17a, Timm21, Timm23, Tle5, Tmcc2,
Tmem38a, Tmem65, Trak1, Trim35, Tsc22d4, Tspan12, Tspan3, Ttyh3, Ube2j2, Ugp2, Uqcc1, Uqcc2, Uqcrc2, Uqcrh, Usp14, Usp28, Vdac2, Vdac3, Vegfa, Wdr1, Wdr13, Wsb2, Ywhah, Zfand6, Zfp36l1
